# BRD-K33272502_DG-041_SKM1_6.0_h_40.0_um

Organism: Homo sapiens
Source: Harmonizome dataset LINCS L1000 CMAP Signatures of Differentially Expressed Genes for Small Molecules
Set type: small molecule perturbation
Association: gene-small molecule associations by differential expression of gene following small molecule perturbation
Measurement: gene expression by L1000 assay

Increased expression (73):
CLIC4, TMEM47, CBS, DDIT4, SLC7A5, RND3, WDR7, ASNS, RHOBTB3, KRT19, SPRY1, STK17B, DENND1B, NFATC3, 1060P11.3, GARS1, CENPU, TSC22D3, GZMB, PTN, PHGDH, GAREM1, AGR2, PSAT1, NTRK2,
NPTX2, ST18, AARS1, RGS1, INPP1, TES, PLEKHA5, COL11A1, QPCT, PTGS2, MAP7, AQP1, TXNIP, TF, SCGB1D2, PDE8B, GJA1, CLGN, SLC7A11, MAN1A1, TRAF5, P2RY14, XBP1, PLPP3, DPP4,
JAK1, BEX4, LOC100505650, SGK1, MFAP5, LXN, TPBG, MUC5B, CPA3, ATF5, FYN, SULF1, DAB2, RNASE1, GADD45A, GDF15, PTPN13, SHMT2, PAPSS2, SARS1, TARS1, EIF4EBP1, GSN

Decreased expression (48):
CEBPA, ID3, PLAC8, MRPL23, NR2F6, HPRT1, IGF2BP3, MAFB, RPIA, CCDC85B, CHERP, NUP98, LAMP5, EGR1, EFNA1, HEBP1, PLCB3, RPS6KA1, RRP12, JPT2, EMP2, ISG15, INSIG1, BST2, GSTP1,
GADD45B, LPL, CDKN2A, GNAS, CCL21, C7, MYC, POLR2H, SORL1, LAPTM4B, HES1, TSPAN8, PRKCD, ADCY3, IL7R, PHYH, IGHM, SLC43A3, NCBP2, ADRB2, ADH1B, PLK1, CDC25B
